Organism: Rattus norvegicus
Source: Enrichr library DrugMatrix
Set type: genes differentially expressed in rat or human cells and tissues after a compound
Resource: https://ntp.niehs.nih.gov/drugmatrix/

Up-regulated or higher (379):
Srgn, Echdc2, Polr2f, Nxt1, Fhl1, Pklr, Farsb, Bud23, Rsl1d1, Cd44, C1qb, Hk1, Tarbp2, Hopx, Ethe1, Hmox1, Vps51, Bin1, Pkd2, Akr1a1, Ppp3ca, Ccni, Mpp1, Cd48, Rnasek,
Ankrd13c, Cdc42, Ca2, Nme2, Btf3, Bcas2, Uhrf2, Sf3b3, Alox15, Hnrnpf, Fbl, Ptpa, Rilpl2, Rpl10a, Hp, Cfl1, Cdc42ep3, Baz1a, Scn4a, Pom121, Tprg1l, Msrb1, Lgals3, Atosb, Or7a38e,
Fcnb, Shmt2, Snx5, Cs, Xpo7, Prkar2a, Gspt1, Exoc3l4, Atp6ap2, Jagn1, Glod5, Mvk, C1qbp, Tubb4b, Cyp51, Sh3bgrl3, Btrc, Bpgm, Shisa5, Churc1, Vim, Sod2, Lilrb4, Popdc2, Rbm18,
Myadm, Med1, Smco4, Alox5ap, Adora3, Tuba1b, Ptdss1, Psma5, Mknk1, Hipk1, Lsp1, Hmbs, Dapk1, Fgl2, Esd, Gars1, Diaph1, Ddx6, Hspe1, Papss1, Dnaja2, RGD1563521, Degs1, Mgmt, Mgst1,
Exosc5, Tmem176a, Clcn1, Tmcc2, Rhog, Hrg, Spon2, Cavin2, Itgb2, Hspa5, Hrh3, Ubr7, Atp6v1a, Prelid1, Tk1, Ghdc, Cox7b, Dstn, Mfn2, Ap1s2, Bola3, Npc2, Rai14, Eif3a, Tsc22d4,
Hspa8, Prr13, Ube2f, Gclm, Pip4k2a, Cisd1, Ptpn11, Slc6a18, Anxa1, Dennd5a, Dynll1, Banf1, Usp14, Rsad2, Acaa2, Rab11a, Dusp11, Chst12, LOC103690178, Myo1g, Dnajc8, Psma1, Sike1, Snx3, Cebpd,
Arhgap27, Ran, Lyz2, Nfe2l2, Inhbe, Tfrc, Mdh2, Kcna2, Eef1e1, Acyp1, Sypl1, Txn1, Fmnl1, Oas1k, Glul, Nme1, Llph-ps1, Rapsn, Pabir1, Lamp1, Cpeb4, Stx7, Bola1, Zranb2, Lcn2,
Fam76a, Skap2, Ucp2, Tcp1, Pgap6, Prr14, Ctsh, Emb, Ctbp1, Rgr, Rps19, Timm10, Cd1d1, Ywhah, Acta2, Tmed2, Ppp4r3a, Cycs, Nop58, Gpsm3, Hmgb2, Bcap31, Uqcrh, Mgat3, Ifit1,
Gch1, Ndufb8, Notch2, Prps1, Cxcl12, Prex1, Tagln2, Lyl1, Fermt3, Cox5a, Fam117a, Slpi, Rbpms2, Lrg1, Ube2v2, Atp2b1, Ndufb10, Psma6, Wdr1, Tacr1, Ccl6, Smox, Tnf, Sec31a, Psma2,
Maf, Timm8a1, RT1-DMb, Thpol1, Ldhal1, Stk38, Atp5mc1, Cbln2, Rpl6, Cyb5a, Lage3, Psmc2, Mthfd2, Stt3b, Gda, Mif, Nipsnap3a, Ybx3, Psma4, LOC120102456, Faap24, Arrb2, Rac1, Dohh, Prg2,
C1h11orf98, Tmem147, Wdr13, Gstp1, C1qc, Dusp2, Rpl35a, Atp5f1a, Manf, Rpia, Dhrs1, Slc7a7, Rnf10, Creg1, Baat, Asxl1, Tpm4, Rpl23, Apoa1, Prdx2, Lrba, Cpne3, Ctla2a, Gypc, RT1-Da,
Ccng1, Scamp2, Hsbp1, Pglyrp1, Dusp7, Rbm17, Srm, Rbm3, Lgals3bp, Fth1, Taldo1, Cdc25b, Oser1, Arpp21, Stip1, Bri3, Arf4, Hmga2, Pecr, G3bp2, Mrps11, Rrp7a, Ddx27, Selenof, Hemgn,
Dync1li2, Ibsp, Capn15, Flna, Nptxr, Fcgrt, Tnfsf13, Snrpel1, Npy, Gsta2, Rps20, Fzd5, Tln1, Il16, Cd74, Fech, Urah, Rab5if, Bzw2, Glod4, Ypel4, Mmp2, Ddx21, Larp4b, Mrfap1,
Rnasel, Lcp1, Prf1, Alpk3, Plbd1, Ldha, Nedd4, MOBKL2B, Eif4a1, Smap2, Septin5, Cdkn1a, Cndp1, Ahcy, Psme2, Triobp, Npm1, Nlgn2, HIAT1, Serpini2, Chd4, Rnaset2, Mapk14, Lsm5, Stmp1,
F5, Tyrobp, Lypla2, Rpl29, Atp5pb, Ubxn6, Nek9, Lrrfip1, Vwf, Pgk1, Vdac3, Coxfa4l3, Pts, Cotl1, Tceal8, Mrps5, Rps6, LOC100910973, Grn, Ddx42, Msl1, Rassf5, Katnbl1, Pcbp1, Mrpl17,
Pdcd6ip, Fcmr, Arl8a, Nup93

Down-regulated or lower (221):
Blk, Nsun2, Actl6a, Cdca8, Numa1, Atp1b3, Limd2, Fen1, Rps10, Tpcn1, Prph, Tdrd7, Trak2, Rps11, Itm2c, Sae1, Sf3b2, Mat2b, Akt2, Rfc3, Col1a1, Igfbp5, Glcci1, Adprs, Cdk1,
Rfc1, Ppp1ca, Calm2, Dkc1, Kif15, Pan3, Septin2, Spc24, Eif2s1, Msl2, Cdc45, Gtpbp2, Synj1, Tmed9, Srsf5, Cdipt, Tmem50a, Gmfg, Uso1, Slc16a1, Tmem14c, Hnrnpm, Psmd13, Serp1, Babam1,
Tbce, Smc1a, Cnppd1, Dalrd3, Ncaph2, Trim28, Bloc1s2, Gabarap, Usp7, Khk, Haus4, Commd8, Dut, Ints14, Ebf1, Lsm14a, Mmp14, Ube2b, Wdr83os, Srrm2, Casp2, Rps3a, Fmnl3, Fancd2, Rab6a,
Hdgfl2, Rpl39, Grk2, Stmn1, Hnrnpk, Pkib, Nudt16l1, Wbp2, Cdip1, Srsf3, Ubqln4, Txnip, Tubb5, Supt16h, Chd3, Bnip3l, Cdk19, Atp5mc2, Cdkn2c, Anp32e, Lsm8, Gusb, Rpsa, Lig1, Dpp4,
Calm3, Racgap1, Brox, Alas2, Ap2m1, Ints13, Lmo4, Use1, Macroh2a1, Copz1, Pnp, Mrps23, Cnn2, Kifc1, Dek, Nup153, Abcb10, Rack1, Fcna, Ypel3, Tmpo, Sit1, Brd7, Zfand6, Prc1,
LOC366772, LOC685548, Cmpk1, C17h6orf62-ps1, Rbm10, Nup210, Bag6, Urod, Sltm, Nap1l4, Gpsm2, Rbm39, Ndel1, Lig4, Arl4a, Bst1, Cnot8, Nedd8, Stat2, Usp3, Pgam1, Psme4, Cox7a2l, Ndufaf3, Tnpo3,
Zfp36l1, Dennd4b, Mcm4, Sptbn1, Atp5mc3, Maf1, Tbca, Sparc, Myh9, Cnp, Tmem256, Tlnrd1, Nid2, Hmgn3, Rps17, Cyb561a3, Hdac1, Arl5c, Ckap5, Tmem263, Rpl32, Arf5, Cd53, Rps8, Acsl4,
Dlgap5, Fem1b, Eps8, Abcb6, Kcnn4, Memo1, Carhsp1, Mpst, Tpt1, Acp5, Arhgap11a, Git2, Polr2g, Ip6k1, Rpl10, Zfp36l2, Ppp1cc, Puf60, Tmem223, Pik3cd, Eif5, Incenp, Atg101, Baz1b, Anapc15,
Mesd, Alad, Psmb7, H1f0, H2az2, Kmt5a, Nop53, Pbx3, Fbxo9, Rps15, Ptp4a3, Rnps1, RGD1561181, Chst10, RGD1564906, Fbxo7, Mrps24, Cxxc5, Brpf1, Psmb3, Ppie

Gene set: Doxorubicin-0.65 mg/kg in Saline-Rat-Bone marrow-3d
